# Differentially Expressed Genes In Striatum Of HdhQ111 Mice GSE64478

Organism: Homo sapiens
Source: Enrichr library HDSigDB Human 2021
Set type: gene signatures collected for Huntington's disease research
Resource: https://www.hdinhd.org/

Genes (164):
SOX9, RASL11A, ID4, PRG4, ABHD1, NPTXR, HRK, RREB1, TPX2, COL2A1, FLNC, TNNT2, ACVRL1, LMX1B, GASK1B, CNR1, N4BP2, LRRTM1, FAHD2B, CA12, CHDH, ATRAID, NAGK, FAT1, MID1,
DDIT4L, NRIP3, CLEC2D, PDP1, NETO2, NECAB1, TMC3, EPYC, ACY3, PCDHGA2, FBLN5, AMIGO2, PCDHB2, RGS4, TMEM267, HIPK4, DCN, SYT10, IER3, PERM1, ITGA5, GRM1, ICAM1, MYO5C, ADORA2A,
F13A1, NXPH4, ENPP6, LCAT, ATP10B, TMPRSS5, RNF182, PCDH11X, KLHL1, RYR1, STC1, MCUB, NT5DC3, CLSPN, PODXL, SERTM1, SYDE2, TPM2, PPM1E, NNT, PCP4, INHBA, AVP, FAHD2A, DEPTOR,
WT1, SSPOP, TAFA2, TAGLN, PLEKHG4, PLD6, SLC4A11, TRIM59, C1QL3, SLC38A5, WDFY1, NFYA, PCDH11Y, NWD2, NR2F1, CLDN5, ITIH3, RTN4RL1, VWF, TBC1D4, TANC1, PTER, GPX6, ITGA4, LTK,
TET2, MGP, BDNF, ARPP19, HOMER1, KDR, CA4, ASL, PHEX, FBLN1, CLEC14A, PDZD2, RDH12, ONECUT1, KRT222, SRARP, GALNT17, CXCL12, CYP1B1, RAB3C, CPNE4, NR2F2, ANKRD35, TMPRSS6, ANXA2,
FST, SCN4B, TAFA1, CEP164, TEK, PROX1, B3GALT2, SLCO2A1, JAG1, SERPINB1, VRK1, LYZ, UPB1, ARPP21, CACNB2, CCHCR1, CAMK1G, SLC45A3, ETNPPL, PENK, COL17A1, HLF, VILL, S100A10, DUSP14,
ZBTB18, IL2RG, LMO2, SEC14L3, PLEKHO2, ABI3BP, CBX4, SFMBT2, POLR2A, ZAP70, PGLYRP1, PPP4R4, SLCO1A2, ANXA2P2

Study: GSE64478
